fipexide
Homo sapiens, DSigDB

Evidence: expression signature from Connectivity Map microarrays

Down in HL60 cells (4):
RNF125 WSB1 EIF1AX PPP1R12A

Down in MCF7 cells (3):
- LYZ (lysozyme)
- SRGN (serglycin)
- TBC1D10B (TBC1 domain family member 10B)

Up in MCF7 cells (1):
- APP (amyloid beta precursor protein)
